Organism: Homo sapiens
Source: Enrichr library RNAseq Automatic GEO Signatures Human
Set type: genes differentially expressed between conditions of a GEO RNA-seq study

Up-regulated or higher (250):
ARHGEF17, PLEKHG1, CHD7, WT1, USP12, PNKD, SFMBT2, OLFM3, IGSF9B, SEMA3B, PBX2, FO538757.1, TJP1, JMJD7, SH3RF2, PABPN1, ADI1, BST2, CTD-2521M24.4, CLSTN1, LRRC4C, AIF1L, GPAA1P2, PAN2, WWC2,
PRDM4, PDLIM5, PTPRO, MAZ, MYH9, GADD45A, BCAM, ELF4, CLIC5, ST6GALNAC2, AACS, TCP11L2, FOXD1, FBXO21, PSMD3, NPNT, KANK1, IL13RA1, LIG4, UNC5C, KCTD19, DACH2, ZNF467, SERPINB9, ZBTB7C,
FYN, TENT5C, NHERF2, VMAC, PARD6G, GTF3C1, CELSR2, NRIP2, DOCK4, C8orf58, KIRREL2, SQOR, ELF2, RBFA, AC108938.5, IGFBP4, SOX13, NRG4, IGFBP1, SYNPO, NECTIN2, CAPN8, PDPN, GAS6, GGCX,
ZDHHC6, TRIM17, SLC27A3, TET3, APLP1, SLC7A8, SALL3, ITSN2, KLRB1, GPRC5A, S100A7, CLDN5, EFNB1, WASF3, MED15, DOC2B, TMEM132A, WASH7P, TPPP3, P3H2, ZNF608, SHROOM2, ITIH5, LIMK2, DENND1A,
NBPF10, AC005307.3, CDC14A, RASD2, TMEM178A, SNX30, ZRANB1, CDK18, NECTIN1, EFEMP1, KBTBD11, KIRREL1, NOTCH2NLA, ZNF444, PLXND1, FAAH, FDXR, FOXC2, FRY, VAMP5, KLHL29, HSPB8, THAP8, ELL2, CTTNBP2,
IQGAP2, STON1-GTF2A1L, TSPAN5, SHISA2, AXDND1, SRGAP1, CLEC16A, RP1-152L7.5, PPP2R2B, CLIP3, MAFB, JARID2, WDTC1, ATP2C1, STAG3L5P, TRAM2, NOMO2, TGFBR2, SIK3, PARD3B, RP5-860F19.8, SLC45A1, NTRK2, SYTL5, CGNL1,
RP11-545A16.3, MCUB, GPSM1, TDRD5, ABLIM2, PHF10, VEGFA, MTRES1, ATP11A, EIF3M, PSMD1, TACR3, TMCC3, STON1, ACSL3, NPHS2, PRUNE2, DDX11L2, ST6GAL1, PLOD2, ZBTB46, ZBTB10, RBFOX1, TBC1D10C, CREB3L2,
HEXIM1, CORO2B, ZNF469, SORL1, TSPAN2, ADORA1, AGER, CPXM1, DNAJB12, ZNF185, DAG1, KCTD16, TMEM266, ITGA3, ARHGAP23, SLC48A1, TRIM8, HECW2, SEMA3G, TRIM11, EPB41L5, GALNT2, NPHS1, CDYL, CRB2,
MXRA8, NBPF14, WWC3, PODXL, MSI2, NPR1, PPM1H, POGLUT1, LGALS8, CTNNAL1, TCEAL3, LMX1B, ADAM17, SFXN2, KCNQ4, MAPRE3, PAPPA, RAPGEF3, FOXL1, ARHGAP28, RPH3AL, SOST, PTPRVP, CHI3L1, CARD10,
ARHGEF3, AASDH, FAM81A, CALCOCO1, SLC25A40, ROBO2, RP11-488L18.4, SNX25, JMJD7-PLA2G4B, CCR10, SNX8, STON2, PLPP3, LAMA5, ADGRV1, SEC14L1, FRMD3, ARL3, GRK5, MAEL, MVB12A, TANC1, FNDC3B, PTPRD, SERINC5

Down-regulated or lower (250):
TMPRSS4, CPM, SLC5A8, VSTM4, SERPINF1, PTGER3, GLIS3, TENM1, PLEKHA7, UCN3, PPFIBP1, ABCC6P1, IRX5, CDHR2, MUC1, LIN7A, MITF, CLDN9, ADAMTS16, HPN, GPRC5B, DSEL, RUNX1T1, LRRC19, ADGRG1,
SMIM24, KRTAP5-2, BMP3, STX3, SLC39A5, AJAP1, PRR35, MASP1, UGT3A1, SLC6A2, IFI30, DMKN, SOSTDC1, CGN, IGSF10, SLC3A1, LRATD1, TNIK, PLA2G4F, CLMN, ADM2, DSCAML1, DES, PLPPR1, PKHD1,
ACY3, FAM149A, CHRNA4, DUSP8, MYO3B, C3orf85, ENTPD5, COL22A1, EPS8, ABAT, ACSM2B, GPRIN2, ACSM3, TFAP2B, PBLD, TUBB2B, ACE2, ADH6, SLC44A4, PITPNM2, EPS8L3, WDR72, SLCO4C1, UNC5CL, EVPL,
MT1L, ACMSD, ATP6V1B1, TSPAN18, ITGA2, WIF1, AHR, AC234582.1, PRKAR1B, CDC50B, PGPEP1, CHST13, TRPS1, CDH16, USH1C, NRCAM, B3GNT3, F2RL1, PDZK1, FAM131C, PAQR5, COBLL1, IMPA2, MGAM, CLDN8,
ABCC6, GIPC2, GRAMD2A, CLRN3, RP11-1267H10.4, CDH1, RAB25, DPYS, DBNDD1, KLF5, ARSJ, MYO7B, USP18, SLC4A4, OGDHL, AGXT2, SPINT1, SORCS1, DLK1, STOM, C1orf210, SFRP4, ELOVL7, NEB, AKR1C3,
DPP4, TOX3, PCSK1N, BBOX1, MT1M, GLYAT, CALCRL, SIM1, CLDN4, AMN, PRKCQ, FSTL5, GBA3, FGD4, SERINC2, AGT, SLC16A9, CCDC3, SACK1B, CLCN5, MYOM3, ALDH1A1, BSPRY, CEBPA, SCNN1A,
POU3F3, FBP1, SLC44A3, CLUHP3, SOAT2, RNF43, GGT1, AFP, CLDN6, DENND1C, ELF3, LBX2, HNF4G, CUBN, BICC1, SLC13A2, TMEM200A, TBC1D4, LRRC75B, SLC34A1, SPNS2, PPL, CLDN2, OVOL1, RIPK4,
TINAG, HAO2, FMO1, TMEM82, PAK3, PRSS22, CREB5, CPNE8, SHROOM4, PLA2G12B, BHLHE40, ANO3, ANPEP, NHERF4, GLRX, TFEC, TMT1B, CYP27A1, LRRC31, PTPRT, JPH3, PGM5, BHMT, NRK, SLC25A30,
HOGA1, ANK2, NPY5R, MGLL, RP5-1187M17.10, GJB1, RGS5, SLC16A12, MET, ESRRG, DMTN, AZGP1, SLC16A4, CFAP221, RDH10, TACSTD2, HGD, RALYL, WNT7B, PRSS8, GDF15, AOC1, KLF6, SLC12A7, IL1RAPL2,
TMEM176A, TMPRSS2, FHOD3, F10, NAT2, VIL1, AHNAK2, DNM3, LIPG, ZNF536, EMX1, TLE2, GLYCTK, IRX1, CCDC198, PRR15L, GAL3ST1, CHDH, POMC, FXYD2, MAL, NHS, HHLA2, GJB2, CLDN19

Gene list: Trajectories Podocyte Inform Stem-Cell GSE124392 2
Study: GSE124392
